Gene list: Pexidartinib (hydrochloride)_NCI-H1792
Species: Homo sapiens
Database: Harmonizome dataset Tahoe Therapeutics Tahoe 100M Perturbation Atlas
Description: Pexidartinib (hydrochloride) perturbation in NCI-H1792 cell line (Tahoe Therapeutics)
Set type: drug perturbation
Association: gene-drug perturbation associations by differential expression of gene following drug perturbation
Measurement: gene expression by RNA-seq

Increased expression (100):
- NAMPT (nicotinamide phosphoribosyltransferase)
- FNDC3B (fibronectin type III domain containing 3B)
- IGFBP3 (insulin like growth factor binding protein 3)
- GRB10 (growth factor receptor bound protein 10)
- PRELID2 (PRELI domain containing 2)
- FAM13A (family with sequence similarity 13 member A)
- CXCL8 (C-X-C motif chemokine ligand 8)
- TRIO (trio Rho guanine nucleotide exchange factor)
- PDE4D (phosphodiesterase 4D)
- LOX (lysyl oxidase)
- PCBP2 (poly(rC) binding protein 2)
- RBMS3 (RNA binding motif single stranded interacting protein 3)
- RAD51B (RAD51 paralog B)
- ZEB2 (zinc finger E-box binding homeobox 2)
- TFPI (tissue factor pathway inhibitor)
- FHIP1A (FHF complex subunit HOOK interacting protein 1A)
- GPC6 (glypican 6)
- ATP13A3 (ATPase 13A3)
- PIAS2 (protein inhibitor of activated STAT 2)
- RUNX2 (RUNX family transcription factor 2)
- HSP90AB1 (heat shock protein 90 alpha family class B member 1)
- MEF2A (myocyte enhancer factor 2A)
- GPRC5A (G protein-coupled receptor class C group 5 member A)
- CD44 (CD44 molecule (IN blood group))
- PTPN12 (protein tyrosine phosphatase non-receptor type 12)
- RICTOR (RPTOR independent companion of MTOR complex 2)
- ERO1A (endoplasmic reticulum oxidoreductase 1 alpha)
- EEF2 (eukaryotic translation elongation factor 2)
- SERPINE1 (serpin family E member 1)
- OSMR (oncostatin M receptor)
- ZNF292 (zinc finger protein 292)
- PARP8 (poly(ADP-ribose) polymerase family member 8)
- SRGAP1 (SLIT-ROBO Rho GTPase activating protein 1)
- GOLGA4 (golgin A4)
- FBXL13 (F-box and leucine rich repeat protein 13)
- SDK1 (sidekick cell adhesion molecule 1)
- USP34 (ubiquitin specific peptidase 34)
- P4HB (prolyl 4-hydroxylase subunit beta)
- UBA6 (ubiquitin like modifier activating enzyme 6)
- KMT2C (lysine methyltransferase 2C)
- ETV6 (ETS variant transcription factor 6)
- YEATS2 (YEATS domain containing 2)
- GBE1 (1,4-alpha-glucan branching enzyme 1)
- SMAD3 (SMAD family member 3)
- DOCK5 (dedicator of cytokinesis 5)
- RPS2 (ribosomal protein S2)
- ITCH (itchy E3 ubiquitin protein ligase)
- NFAT5 (nuclear factor of activated T cells 5)
- EFNA5 (ephrin A5)
- HELZ (helicase with zinc finger)
- KLF7 (KLF transcription factor 7)
- RBM39 (RNA binding motif protein 39)
- PDIA3 (protein disulfide isomerase family A member 3)
- LRRC49 (leucine rich repeat containing 49)
- NBAS (NBAS subunit of NRZ tethering complex)
- UACA (uveal autoantigen with coiled-coil domains and ankyrin repeats)
- HDAC9 (histone deacetylase 9)
- LIMCH1 (LIM and calponin homology domains 1)
- DLG1 (discs large MAGUK scaffold protein 1)
- VEGFC (vascular endothelial growth factor C)
- SLTM (SAFB like transcription modulator)
- SRP54 (signal recognition particle 54)
- COG5 (component of oligomeric golgi complex 5)
- ASCC3 (activating signal cointegrator 1 complex subunit 3)
- PTPRR (protein tyrosine phosphatase receptor type R)
- ABCA1 (ATP binding cassette subfamily A member 1)
- DST (dystonin)
- TPR (translocated promoter region, nuclear basket protein)
- BHLHE40 (basic helix-loop-helix family member e40)
- HSPD1 (heat shock protein family D (Hsp60) member 1)
- BIRC3 (baculoviral IAP repeat containing 3)
- MRPS6 (mitochondrial ribosomal protein S6)
- RARB (retinoic acid receptor beta)
- UBR4 (ubiquitin protein ligase E3 component n-recognin 4)
- NAV2 (neuron navigator 2)
- ANXA1 (annexin A1)
- SIK3 (SIK family kinase 3)
- CD109 (CD109 molecule)
- AKAP9 (A-kinase anchoring protein 9)
- UBR5 (ubiquitin protein ligase E3 component n-recognin 5)
- ANKIB1 (ankyrin repeat and IBR domain containing 1)
- STK38L (serine/threonine kinase 38 like)
- SEC23A (SEC23 homolog A, COPII component)
- NFE2L1 (NFE2 like bZIP transcription factor 1)
- IMMP2L (inner mitochondrial membrane peptidase subunit 2)
- VMP1 (vacuole membrane protein 1)
- CHD1 (chromodomain helicase DNA binding protein 1)
- PSD3 (pleckstrin and Sec7 domain containing 3)
- ZFAND3 (zinc finger AN1-type containing 3)
- CNOT2 (CCR4-NOT transcription complex subunit 2)
- METTL15 (methyltransferase 15, mitochondrial 12S rRNA N4-cytidine)
- HUWE1 (HECT, UBA and WWE domain containing E3 ubiquitin protein ligase 1)
- TAS2R14 (taste 2 receptor member 14)
- SEC31A (SEC31 homolog A, COPII component)
- MMAB (metabolism of cobalamin associated B)
- PICALM (phosphatidylinositol binding clathrin assembly protein)
- TBK1 (TANK binding kinase 1)
- CD55 (CD55 molecule (Cromer blood group))
- KDM2A (lysine demethylase 2A)
- PPFIBP1 (PPFIB scaffold protein 1)

Decreased expression (100):
GAPDH, TMSB10, VIM, MT2A, FTL, PTMA, RPLP1, HSPA5, HSP90B1, RPL32, RPL35A, RPS6, RPLP2, IER3, RPS19, AKAP12, RPS21, TPT1, RPS29, RPS24, RPL34, RPL36, RPL31, S100A10, EIF1,
RPL23, RPS11, STC1, TFPI2, AHNAK, RPS8, RPS13, ITGA2, RPL28, RPL12, TIMP1, B2M, TM4SF1, RPS25, RPL19, RPL38, COXFA4L3, RPS23, EGR1, HIF1A, PITPNC1, FN1, RPLP0, RPS16, RPL11,
TMSB4X, RPS15, PNRC1, S100A9, HMGA2, RPS5, HLA-B, PKM, RPL8, RPL7A, IFITM3, LOC102724023, SCD, S100A6, MARCKS, RPL9, RPS27, ENO1, RPL37, NAP1L1, ANKRD28, RPS10, CDH13, RPL37A, VDAC1,
RPS14, H1-0, IFI6, ATP5MC2, LGALS1, APBB2, BTG1, CCNI, RPL17-C18orf32, NUCKS1, RPL13A, UBC, RABGEF1, COX4I1, GSTP1, RPL15, SEC61G, H3-3B, YBX3, EMP1, RPL5, CANX, PPIB, RPL35, RPL36A
